Organism: Homo sapiens
Source: Enrichr
Each entry lists hits from tables of published CRISPR screens.

ABCC1, MRP2, ABCC3, LRP, ABCC4, ABCC5, MRP6 (Probe taqman study used, PMC6718581 (Table1))
SOX2, LHX1, HPRT1, GATA3, GAPDH, HOXB7, PAX2 (Probes taqman list, PMC6085557 (Table1))
CHGA, CCND2, CCND1, AXIN2, OLFACTOMEDIN4, CD44 (Probes taqman primers, PMC6311085 (Table1))
CD40, TNFSF18, TNFRSF18, LRIG1, TNFRSF4, NECTIN2, ICOS (Prolonged overall higher checkpoint survival, PMC6662687 (Table3))
SRPX, MEIS2, NUDT10, ETNK2, NRG1, NTN1, ASB2 (Prostate specificity sensitivity classifying tissue, PMC6438015 (Table5))
SRPX, MEIS2, NUDT10, ETNK2, NRG1, NTN1, ASB2 (Prostate univariate multivariate logistic regression, PMC6438015 (Table6))
CTSB, CYP2C8, ANPEP, AOX1, ISOC2, RACK1, BAAT (Proteins representatives hcv potentially interacting, PMC6762199 (Table1))
TBK1, SIX6, OPA1, CISD2, CYP1B1, OPTINEURIN (Psc optic neuropathies pathological mutation, PMC6158340 (Table3))
ATF3, NFAT5, UBE2K, STAT3, FOS, ERF, ILF2 (Qiagen ingenuity transcriptional regulators published, PMC4586477 (Table1))
ACACA, LIPE, MPC1, CPT2, FASN, MPC2, COX4I1, PNPLA2 (Qpcr analysis sequences primers used, PMC6214228 (Table1))
PPARGC1A, MMP2, TIMP2, MMP9, SIRT1, NFE2L2, SOD1 (Qpcr primers, PMC6684063 (Table1))
GPX1, CYP27A1, ABCA1, IL6, ABCG1, CYP46A1, SOD1, VEGFA (Qrt pcr primers used, PMC6321017 (Table1))
ZEB1, ZEB2, VITRONECTIN, VIMENTIN, TWIST1, SNAI1, GAPDH, VINCULIN (Qrt pcr primers, PMC4498756 (Table1))
CCDC174, CCS, DMT1, XIAP, COMMD1, SOD1, SLC31A2 (Qrt primer analysis sequences pcr, PMC6523758 (Table1))
GPX1, TBP, NLRX1, PPIA, GPX3, PRDX1, GAPDH, SOD2 (Quantitative primer analysis sequences pcr, PMC5551566 (Table1))
PROM1, SOX2, ALDH1A1, DDX1, GAPDH, LGR5 (Quantitative rt analysis pcr primers, PMC6113447 (Table1))
RYR2, RYR3, ACTB, RYR1, ITPR2, ITPR3, ITPR1 (Quantitative time real analysis pcr, PMC4858590 (Table1))
CXCR4, RNF183, PLAU, MMP9, GAPDH, ICAM1 (Quantitative time real primer sequences, PMC5535279 (Table2))
TBP, SRY, SOX9, HPRT1, FOXL2, AMH, SOX8, WNT4 (Quantitative time rt real pcr, PMC5207396 (Table3))
IL33R, SLC2A12, UQCR10, SUGCT, EIF2S2, ABAT, KCTD7, CD44 (Random odn insertion screening, PMC6011517 (Table2))
STAT5B, STAT1, STAT3, IRF3, IRF8, IRF9, IRF7 (Stats irfs infectious pid impact, PMC6331453 (Table1))
RHOA, NSUN5, CDK2, CDK1, GAPDH, CDC42 (Reaction polymerase chain quantitative time, PMC6627898 (Table1))
F8, PRKG1, FBP1, FBXO3, RAD51, UNG (Recombinant housekeeping core examples genome, PMC3082526 (Table3))
PROS1, PRKG1, DNAJB6, SERPINA2, SERS, RAD51, ASPS, GPI (Reconstruction phylogenetic characteristics used genes, PMC3218107 (Table7))
GABRA2, GABRB3, FXYD3, CLCA1, BEST4, CLCA4, BEST2 (Rectal ccrt relation chloride activity, PMC6097263 (Table1))
CREBBP, KMT2C, ARID1A, SETD2, KMT2A, TP53 (Relationships synthetic mechanisms lethal epigenetic, PMC6781350 (Table1))
WT1, MTA1, STAT3, MACC1, MT-CO2, CD59, CLDN3, EGFR (Oncofactor frequent approaches inhibition ovarian, PMC6073662 (Table2))
ACS, ACACA, ABCD1, MCO, SEPTIN9, PDC (Relevant reference information target primers, PMC5931956 (Table2))
POLB, EXO1, CHEK2, MSH6, POLM, NUDT1, FANCC, NEIL1 (Repair functions targeted dna list, PMC5931590 (Table1))
ATXN3, FMR1, HTT, ELP1, PLP1, SMN1, SCN1A, ABCD1 (Reports psychiatric neurological representative disorders, PMC3977688 (Table2))
PAN3, SLC30A7, NPM1, MFN2, DLEU2, ANAPC7 (Respective circular aml mirnas rnas, PMC6851197 (Table1))
SPI1, TM2D3, LRRK2, PROGRANULIN, MERTK, TREM2, CD33, TYROBP (Resulting phagocytosis microglia evidence current, PMC6477030 (Table1))
STAT1, IFNGR1, IFNGR2, IRF9, IFNAR1, JAK1, IFNAR2, JAK2 (Results mediators interferon gamma asiago, PMC4744125 (Table1))
CRP, DPH5, TRX, RNF31, DNAJC7, ADAM10, ZBED1 (Revealed ovarian mutant phenotypes screen, PMC4978916 (Table1))
EMX1, MAX, MFAP1, IGDCC3, SLIT1, HCN1, VEGFA, TPCN2 (Rgns tru egfp standard os, PMC3988262 (Table1))
CMTM5, GSTP1, UBR5, ARHGAP17, FBXO22, ARHGAP15 (Rnas types pathways shown different, PMC6721478 (Table3))
REELIN, GDNF, BDNF, NTSR1, AVP, ESR1, FKBP5, NR3C1 (Rodent life early stress alterations, PMC6952747 (Table2))
HNRNPL, BGLAP, ALPL, SETD2, GAPDH, RUNX2 (Rt qpcr primer sequences used, PMC6433863 (Table1))
THAP5, BOP1, BTN3A2, NDUFAF7, SRA1, LINC00339 (Schizophrenia gwas smr reveals integrative, PMC6603853 (Table1))
ADGRE5, CR2, CLEC4E, MRC1, CD28, LIFR, SOCS5 (Sea receptors lice counts showing, PMC6086009 (Table1))

Collection: Table Mining of CRISPR Studies
